BRD-K03568209_7-hydroxy-2,3,4,5-tetrahydro-1H-[1]benzofuro[2,3-c]azepin-1-one_A549_6.0_h_10.0_um
Homo sapiens, Harmonizome dataset LINCS L1000 CMAP Signatures of Differentially Expressed Genes for Small Molecules

Set type: small molecule perturbation
Association: gene-small molecule associations by differential expression of gene following small molecule perturbation
Measurement: gene expression by L1000 assay

Increased expression (42):
- H2BC12L (H2B clustered histone 12 like)
- RND3 (Rho family GTPase 3)
- E2F2 (E2F transcription factor 2)
- KRT19 (keratin 19)
- GBP1 (guanylate binding protein 1)
- LGALS4 (galectin 4)
- H2BC5 (H2B clustered histone 5)
- SLC6A8 (solute carrier family 6 member 8)
- MAPK13 (mitogen-activated protein kinase 13)
- FGFR3 (fibroblast growth factor receptor 3)
- OAT (ornithine aminotransferase)
- H2AC6 (H2A clustered histone 6)
- MT1M (metallothionein 1M)
- SNAI2 (snail family transcriptional repressor 2)
- KLF5 (KLF transcription factor 5)
- GCG (glucagon)
- GCH1 (GTP cyclohydrolase 1)
- CXCL3 (C-X-C motif chemokine ligand 3)
- CEACAM5 (CEA cell adhesion molecule 5)
- SPINK4 (serine peptidase inhibitor Kazal type 4)
- COL9A2 (collagen type IX alpha 2 chain)
- AZGP1 (alpha-2-glycoprotein 1, zinc-binding)
- CXCL11 (C-X-C motif chemokine ligand 11)
- TCL1A (TCL1 family AKT coactivator A)
- SERPINB5 (serpin family B member 5)
- DPT (dermatopontin)
- IGHM (immunoglobulin heavy constant mu)
- H2BC12 (H2B clustered histone 12)
- CXCL6 (C-X-C motif chemokine ligand 6)
- BACH2 (BACH transcriptional regulator 2)
- INSM1 (INSM transcriptional repressor 1)
- CPE (carboxypeptidase E)
- BMP7 (bone morphogenetic protein 7)
- FGFR2 (fibroblast growth factor receptor 2)
- S100P (S100 calcium binding protein P)
- SLC6A14 (solute carrier family 6 member 14)
- PTX3 (pentraxin 3)
- TUBB2A (tubulin beta 2A class IIa)
- REG1A (regenerating family member 1 alpha)
- CREB3L1 (cAMP responsive element binding protein 3 like 1)
- LYZ (lysozyme)
- H1-2 (H1.2 linker histone, cluster member)

Decreased expression (35):
1060P11.3, ALCAM, ATP9A, AUTS2, BASP1, C3, CLEC11A, CPS1, CXCL14, DAB2, DAPK1, ELF3, GABARAPL1, GABBR2, GOLGA8A, GOLM1, GSTM2, HOXC6, HSPA1A, JPT1, KRT14, KRT17, MAP7, NNMT, PDE4B,
PFKFB3, PSIP1, RGS1, SEL1L3, SLC2A3, SRGN, SRI, STOM, TPD52L1, ZBTB18
